# CPC005 A375 6H-indomethacin-10.0

Organism: Homo sapiens
Source: Enrichr library LINCS L1000 Chem Pert
Set type: genes differentially expressed after treatment with a drug or compound
Resource: https://clue.io/

Up-regulated or higher (39):
ADD3 AK2 ALDH3A1 AMIGO2 ARHGAP33 ARHGAP35 ATP2B3 BBIP1 BCL10 BNIP3 BTF3P11 CAPG CHERP CLCNKB CLN5 CRYGC DBP DDB1 DTNA DUSP7 ELAVL4 EN1 ENDOU FAM131B HAVCR1
HDC IGLV6-57 KCTD5 LSM14A MEAK7 MELK MVP PRB1 PRDX6 PROM1 RAD54L2 SLC27A3 TAF4 TAFAZZIN

Down-regulated or lower (19):
ADA ADAR CDH8 RFX5 ATG3 ARHGEF7 ZXDC MSX1 ESRRA NMT1 ZXDB COMT ACTL8 BTF3 ETS2 FAM184A DIMT1 PPP1R13B LAMP5
